Organism: Homo sapiens
Source: Enrichr library Sciplex Drug Perturbation Signatures 2025
Set type: genes differentially expressed after treatment with a drug or compound
Resource: https://jaspar.elixir.no/

Up-regulated or higher (499):
ABCA8, ABI2, ABL1, ABO, ACAP2, ACSM3, ACTG1, ACTN4, ACTR1A, ADAM10, ADH5, AGAP1, AGK, AGO2, AGPAT4, AGPS, AHCTF1, AK2, AKAP1, AKAP9, AMFR, AMMECR1, ANK3, ANKRD27, ANP32B,
APBA2, APLP2, APOE, ARHGAP12, ARHGAP24, ARID1A, ARIH1, ASCC3, ASPM, ATAD2, ATG5, ATP11B, ATP1A4, ATP6V0B, ATXN7L1, BAZ1A, BAZ1B, BCCIP, BCL2L1, BDP1, BICRAL, BIRC6, BLM, BLTP2, BLVRB,
BRCA1, BRWD3, BSG, BST2, BTF3L4, BTNL9, BUB1B, CALN1, CAMKMT, CANX, CAPZA1, CARNMT1, CBFA2T3, CBX3, CCT8, CD63, CDC25A, CDH12, CDK13, CDK6, CDKAL1, CENPB, CENPF, CEP128, CEP192,
CEP85L, CFH, CHD4, CHD7, CHORDC1, CLCN3, CLIC4, CLIP1, CLN6, CLSPN, CMC4, CNOT2, CNOT6, CNST, COG7, COMT, COPG2, CORO1C, COX6A1, COX7B, COX8A, CPEB4, CSDE1, CSE1L, CSPP1,
CTNNA1, CYB5R5, DAB2, DBF4, DCAF7, DCUN1D5, DDX17, DDX24, DDX56, DEK, DHCR24, DHCR7, DNAH14, DNAH8, DNAJC3, DOCK9, DPY30, DR1, DTL, DYM, DYNC1LI1, DYRK1A, EDC3, EEF2, EID1,
EIF3I, EIF3K, EIF4E, EIF4G2, ELP3, ENO1, ENOSF1, EPRS1, ERGIC1, ESD, ETFA, ETV6, EXOC6, F2RL3, F8, FAF2, FARS2, FASN, FBXL20, FBXO42, FBXW7, FLNA, FLNB, FLNC, FNBP1,
FTL, FTO, FUS, GABBR1, GABRE, GABRG3, GAPDH, GATA1, GFOD2, GFPT1, GGA1, GGNBP2, GIPR, GLE1, GLG1, GMDS, GNE, GPR107, GRB2, GSE1, GTF2IRD2B, GTF3C3, H1-2, HACD3, HADHB,
HBA2, HBE1, HBG1, HBG2, HBS1L, HCFC1, HDLBP, HECTD4, HELQ, HERC4, HIBADH, HIP1, HMG20A, HMMR, HNRNPC, HOOK2, HSP90AA1, HSPA8, HSPA9, HSPD1, IBTK, IER2, IGF2BP1, IGF2R, IMMP2L,
INTS12, INTS4, IQGAP1, ITGB1, ITIH5, KANSL1, KAT6B, KCNAB2, KIAA1958, KIF13A, KIF20B, KIF5B, KLHL20, KRR1, LAPTM4B, LBR, LCOR, LDLR, LEPROT, LMAN1, LMTK2, LPIN2, LRPPRC, LRRFIP2, MACF1,
MAP3K2, MAP3K5, MAP4K3, MAP7, MAPK6, MARCHF7, MBTD1, MCCC2, MCPH1, MDN1, MEAF6, MED13, METTL8, MFSD12, MICAL3, MIDEAS, MKI67, MKLN1, MLXIP, MMADHC, MMP12, MMS22L, MMUT, MND1, MPRIP,
MPZL1, MRFAP1, MRPL45, MRTFA, MRTFB, MSI2, MTDH, MTHFR, MUSK, MYO9B, MZT2A, NAP1L1, NBAS, NBPF12, NCAM2, NCOA1, NDUFS5, NDUFV1, NEBL, NETO2, NF1, NFATC2, NFATC2IP, NFIA, NMU,
NOL10, NOL9, NOP56, NPRL3, NRIP1, NSD2, NSMCE2, NUMA1, NUP214, NUP35, NUP62, OSGEP, OTUD7B, P4HB, PAFAH1B2, PALB2, PARD3B, PCDH9, PCDHB16, PDCD11, PDE7A, PELP1, PFDN1, PGK1, PHF21A,
PI4KA, PIK3C2A, PIP4K2A, PKM, PLA2G12A, PLBD2, PLEKHA5, PLOD3, POC1B, POLA2, POLD2, POLR1A, POLR2D, POTEF, PPIB, PPIG, PPM1G, PPM1H, PPP1R10, PPP1R2, PPP1R9B, PPP2R5A, PRDM2, PRIM2, PRKAR2A,
PRKAR2B, PRKCB, PRKDC, PRNP, PRPF40A, PRPF8, PRRC2C, PSMA7, PSMD5, PTPRA, PXK, PYGB, RAB10, RAB3GAP1, RAD18, RAD51C, RAP1GDS1, RAPGEF1, RBBP4, RBBP6, RBFOX2, RBM41, RCC1, RERE, REV1,
RFWD3, RFX3, RHD, RINT1, RMDN3, RMND5A, RNF10, ROCK2, RORA, RPAP2, RPL32, RPLP0, RPLP1, RPN2, RPRD1B, RPS3, RPS7, RRP1B, RRP36, RSL1D1, RSRP1, RTF2, RTL10, RYBP, SANBR,
SASH1, SATB2, SCN9A, SDC3, SEC31A, SEL1L3, SEPTIN6, SERINC3, SET, SETD1A, SF3A3, SFMBT2, SFTPA2, SIK2, SIMC1, SIPA1L1, SKA2, SKI, SLC20A1, SLC25A13, SLC25A15, SLC25A21, SLC25A25, SLC25A33, SLC25A37,
SLC33A1, SLC7A5, SLF1, SMARCA4, SMC4, SMG1, SNAPC3, SNRNP70, SNRPA, SNRPD2, SNX8, SORT1, SOS1, SPAG9, SPAST, SPG7, SPRED2, SPTBN1, SRFBP1, SRPK1, SRPK2, SSR1, STAM, STAT5B, STAU2,
STK4, STON2, STT3B, STX18, SUMF1, SUPV3L1, SYMPK, TAC4, TACC1, TAF1, TANGO2, TARS2, TDRD3, TFB1M, TGFBR1, THOC2, THRB, TIMM23, TM9SF4, TMBIM6, TMEM168, TMEM214, TMEM230, TMEM64, TMX3,
TNFRSF1A, TNFRSF1B, TNPO2, TPM3, TRA2A, TRIP11, TSPAN14, UBE2D2, UBE2H, UBN2, UBR4, UBTF, UBXN4, UGCG, UGGT1, UNK, UQCRH, USF3, USP14, UTRN, UXT, VHL, VPS13A, VPS13C, VPS13D,
VPS53, WASF2, WDHD1, WDR59, WDR82, WNT5B, WWTR1, XKR3, XPO4, YARS1, YBX1, YDJC, YIF1B, YME1L1, YWHAZ, ZCCHC7, ZER1, ZFP36L2, ZFR, ZHX1, ZKSCAN1, ZNF586, ZNF791, ZNRF1

Down-regulated or lower (500):
PAFAH1B1, BMPR2, RPS14, LAMP2, MTERF1, MAML2, TRAPPC9, BMAL2, CNKSR3, UBE2K, FNDC3B, LATS1, SRBD1, GART, MED27, EPC2, UBE2R2, TNPO3, LARP1, CD55, BTBD7, TMCC1, TASP1, HNRNPU, SETD2,
ADGRV1, LYRM7, MEIOB, UBE2E1, NR6A1, SLC39A6, OSBPL2, CDC73, CRADD, RNF8, ARF1, MARCHF3, PDLIM5, UBAC2, ZBTB20, POM121, VTI1A, ST6GAL1, TUT4, ADARB1, DSCC1, MEIS2, PICALM, CDK17, ITPR3,
RAD23A, BNIP3L, ABCC1, IKBIP, DENND1A, SUPT5H, NLK, ALMS1, PPP4R3A, PARD6B, TMEM63B, ARHGAP11B, PIK3CB, ACBD6, ARHGAP6, UFD1, RNASE3, KMT2A, SCARB1, OGT, SEPTIN11, ZBTB35, RHBDD2, MARK3, MOB1B,
TMEM165, VRK1, SEC24D, ST3GAL2, ZYG11A, ATP11A, TRRAP, GSR, DBT, DIP2B, NUP98, NCAPG2, YES1, TXN2, TAF3, LARS2, ABCC5, SLC37A3, INO80, SAMSN1, UBP1, TOPBP1, E2F3, PUS7, VWDE,
AAGAB, POLR3A, PLCL1, SLC11A2, RBM6, PPP2R2A, HERC1, PPP2R5C, ST3GAL3, MAN2A2, VASP, GATAD2A, NR2F6, CFAP97, SCFD2, ATP2C1, TRPC4AP, RBM28, MAN1A1, GPC5, UBR3, ALG13, GALNTL6, ZNF292, CYBRD1,
ALDH1A2, STXBP5, ELL2, REV3L, LARP4B, ZNF106, CMPK1, PES1, SLC30A9, ZNF445, ZFC3H1, FCHSD2, IGF2BP2, ZNF627, ANAPC16, ARMC1, TCF7L2, ASAP1, NUMB, HNRNPR, ASH2L, ZNF215, PRKCI, RMDN1, POT1,
VPS35, RCL1, MYO1D, GNAQ, PHF20, CYTH1, VCP, CERT1, MAPK8, COA1, SFPQ, EHBP1, VWA8, CENPE, AQR, SIPA1L3, BUB1, USP3, PROC, DDX10, ZNF609, CAPZA2, SLC39A10, EIF4G3, JARID2,
YY1AP1, SLC2A3, TOMM20, TNKS, MAP3K4, SNX10, EEF1D, PSPC1, WIPF2, PLEKHM2, GBE1, USP47, KPNB1, CHD9, ADGRE2, STAT3, LRCH3, UBR1, INSIG1, SFXN1, ABL2, ARID3A, KDM5B, PHF14, SF3B3,
KIF14, PRKAR1B, PCCB, FKBP5, RNF217, LCORL, DLGAP3, PNPT1, GAK, GALNT5, GNA12, SUGP2, HSP90B1, HSDL2, CLCN7, PTP4A2, YWHAE, ARID1B, TFDP2, MAPKAP1, IPO7, CCSER2, MACC1, MARCHF6, MBNL1,
ASXL2, DNAJC5, CLYBL, ORC3, PUM2, SETD5, DCAF6, RPL27A, NCOR1, RPS17, ZNF518A, ARG2, DPEP2, H2BC5, IDE, SLC9A8, TAF1D, STIM1, RASSF3, BPTF, RNF11, SMG6, SQSTM1, CERS6, SMYD3,
AOPEP, HM13, TNIK, MCAM, RPS5, TMEM50A, EPB41, TRIM27, UPF2, RNF168, ARL5A, PDIA3, SUCLG2, NVL, CREBBP, CPEB3, NCOA6, NR3C1, PTPN7, RRBP1, CUL5, AGFG1, SCFD1, B4GALT5, MDM2,
MED15, TNRC6B, BRWD1, EPC1, MYLIP, MAP3K14, CLCN5, PTK2, PEX14, TBL1XR1, ENSA, CPED1, KLHL22, CLTCL1, AGPAT3, RBM19, ZNF326, SZRD1, PDE3B, UBR2, TOP2B, RHOA, DCAF10, MTHFD1L, OGDH,
FAM13A, BOD1L1, DNAJC6, MRPS16, AARS1, PSMA1, TP53BP1, MAP3K3, CDYL, STYXL1, CEP152, SAFB2, CRKL, HLCS, WDR12, LCLAT1, NFAT5, SCAND3, KDM2A, CCND3, ABHD5, ARHGAP18, LSM14A, RUFY1, RAB31,
MBD4, NUP107, TIAM2, SMAD5, NAV1, P4HA1, MTCL2, KYNU, MRPL1, ANKRD11, ADGRB3, BCORL1, EIF1, TMEM131, SLC5A3, ADNP, TMEM245, POLK, TET2, TMEM223, SEC13, CDK4, UBAC1, EGLN3, CENPT,
PDPK1, KRT18, AFG2A, HOMER1, PARD3, KIF18B, PRKCSH, RNF130, MTPN, EGFL7, GYPE, FAM168A, LARP4, PRDX2, AFF1, PTGES2, BRAF, SSBP2, FYB1, GATAD2B, ETNK1, TET3, CDC37, FER, CMIP,
SLC7A6, MECP2, DAG1, RAP1B, DCHS2, LRBA, WWOX, KRT8, DYNC1LI2, CNOT10, HP1BP3, ZDHHC14, GATA3, GAN, SOD1, LIAS, ZNF496, TUBE1, SLC19A1, SLC25A16, PDZD8, DGLUCY, RHOBTB3, RUSC2, LUC7L,
ARID2, VDAC2, RABGAP1L, PPM1D, CDR2, CENPC, GNAS, MED12, PCBP2, GAPVD1, CCDC137, USP24, TBL1X, OFD1, TESK2, BMP2K, ATP5MC2, FZR1, GNB1, TTC17, ATP6V0D1, N4BP2L2, AVL9, TMEM181, TRIM24,
USP12, GFOD1, DOCK8, ACTR2, EIF2S3, ACAD10, MAP4, FXN, MBNL2, COG5, CEP170, AGAP6, COL15A1, GRK3, GEN1, MTG2, GMPS, FBXW11, UBAP1, CATSPER2, CTDSPL2, MEF2C, EXOC3L2, GAB2, ORC5,
FRRS1, UBR5, ANKRD12, OLA1, RFX7, RAB6A, DIAPH1, ZC3HAV1, KLHDC10, AGAP3, NDUFV3, NPLOC4, SF3B1, RAB3GAP2, WNK1, PELI1, THOC1, ABI1, CWC22, H4C8, PTRH2, SPG11, CYRIB, IVNS1ABP, TERF2,
ZDHHC3, FAM184A, RPS11, TRIM5, EMSY, ZFYVE28, NT5C2, PLIN3, PRKCA, URI1, TNRC6A, ACBD3, ARHGEF12, DNM2, SCAF8, OSBPL3, POM121C, KNTC1, CCND1, MIER1, KHDC4, ANXA7, PDE4D, TANC2, ASPH

Gene list: K562 ENTACAPONE 10NM 24H
